Organism: Homo sapiens
Source: Harmonizome dataset CM4AI KOLF21J CRISPRi Gene Perturbation Atlas
Set type: gene perturbation
Association: gene-gene perturbation associations by differential expression of gene A following perturbation of gene B
Measurement: gene expression by RNA-seq

Increased expression (197):
PCDHA7, KNG1, SERPINA10, IGFL3, ENTHD1, ISG20L2, GPR151, HORMAD1, SH2D6, ZNF208, GPR52, MS4A4E, PCDHA2, ATP13A4, FPR3, SLC22A11, PLVAP, GJA5, HMGCLL1, NR1H4, TMEM191B, UCP3, PAX9, PRG2, SPINT1,
PASD1, ASCL2, AOC1, CHRDL2, MYOZ2, DNAH8, CD22, SOST, FGF9, LILRB3, TCAF2, OR51L1, ACVRL1, F2, PNLDC1, FAM9B, EPHB3, MMP12, PCDHA8, SPMIP1, DEPP1, SPATS1, ZAR1, LTB4R2, TAS2R60,
ZNF227, RD3, KRABD1, CCDC187, DYNLT4, ODAPH, SPEGNB, SMIM32, NHERF4, TMDD1, H4C14, POU2AF2, PEAK3, MEIOSIN, PDF, ADRB3, ASB4, CYP3A4, TMEM235, PTP4A1, IDO2, THPO, TNFRSF19, TNFRSF14, NXPE4,
TLR6, INSRR, SASH3, GCSAM, ATP4B, KL, UGT2A1, HNF1A, PCDHGC3, TMEM119, ARHGAP15, CDX1, ISLR, CTXN2, BTNL3, KLHL1, UBQLN3, EFCAB3, POF1B, CDC20B, RGSL1, ZBP1, C20orf173, PIP, TCEA3,
ARHGAP20, NR5A1, HHATL, UTS2R, SPATA31E1, VWA3B, CATIP, PCDHGA3, IGF2, MAB21L1, CYP4F22, NIPAL4, F2RL3, LAIR1, PRPH, FSHR, CHRNA9, NOX3, HK1, CCL25, A3GALT2, ACSM4, CARD9, LRRN4, SLC17A3,
HHLA2, SLC7A4, IDI2, LST1, GJC2, GOLGA8J, OR14A16, AQP1, C4BPA, PTCRA, MB, ITGBL1, MOBP, ATP6V0A4, POU4F1, PCDHGB5, SERPINB2, ANXA8, LRRC32, SPNS3, TMPRSS12, PLCD4, PSMC3, FAM222A, GABRR3,
CTIF, DLGAP4, CBX5, SEC22A, VCP, ST3GAL1, WWP1, YIPF4, TMEM151A, ASPNAT, UPF1, TMEM186, RELA, MPRIP, SENP7, CST1, CDCA5, DUSP23, ITM2A, ZNF273, GDNF, ADAMTS14, GRM7, ACO1, ZDHHC11B,
PADI2, LLPH, PAXBP1, PCBD2, DNALI1, C2CD3, SMG1, GPX2, ENTPD4, MTG1, BUD23, DGKD, PDZD11, SLC30A8, GPC6, SHANK2, VPS41, DRAXIN, SGO2, TASP1, FAM50A, STIM1

Decreased expression (92):
- STING1 (stimulator of interferon response cGAMP interactor 1)
- SLC16A6 (solute carrier family 16 member 6)
- CIMAP1D (CIMAP1 family member D)
- LCN10 (lipocalin 10)
- S100A1 (S100 calcium binding protein A1)
- TP53TG5 (TP53 target 5)
- CHRNA10 (cholinergic receptor nicotinic alpha 10 subunit)
- FGF22 (fibroblast growth factor 22)
- MNX1 (motor neuron and pancreas homeobox 1)
- ANGPTL7 (angiopoietin like 7)
- PADI4 (peptidyl arginine deiminase 4)
- CHAD (chondroadherin)
- OR2AG1 (olfactory receptor family 2 subfamily AG member 1)
- WNT3A (Wnt family member 3A)
- WDR64 (WD repeat domain 64)
- UNC119 (unc-119 lipid binding chaperone)
- STRN4 (striatin 4)
- NHLRC1 (NHL repeat containing E3 ubiquitin protein ligase 1)
- MAGEB1 (MAGE family member B1)
- ARL5C (ARF like GTPase 5C)
- TMPRSS11D (transmembrane serine protease 11D)
- TXLNB (taxilin beta)
- FGF23 (fibroblast growth factor 23)
- NIPSNAP3B (nipsnap homolog 3B)
- THAP10 (THAP domain containing 10)
- AP1S3 (adaptor related protein complex 1 subunit sigma 3)
- PPEF2 (protein phosphatase with EF-hand domain 2)
- SPTBN5 (spectrin beta, non-erythrocytic 5)
- BTNL8 (butyrophilin like 8)
- IL21R (interleukin 21 receptor)
- MSR1 (macrophage scavenger receptor 1)
- ALOXE3 (arachidonate epidermal lipoxygenase 3)
- LY6G6C (lymphocyte antigen 6 family member G6C)
- ZNF830 (zinc finger protein 830)
- RASL11A (RAS like family 11 member A)
- PRKAR2A (protein kinase cAMP-dependent type II regulatory subunit alpha)
- CASQ1 (calsequestrin 1)
- PSORS1C2 (psoriasis susceptibility 1 candidate 2)
- CD177 (CD177 molecule)
- PRSS55 (serine protease 55)
- CMTM2 (CKLF like MARVEL transmembrane domain containing 2)
- STAB2 (stabilin 2)
- GABRA3 (gamma-aminobutyric acid type A receptor subunit alpha3)
- ALDH1A1 (aldehyde dehydrogenase 1 family member A1)
- SAXO2 (stabilizer of axonemal microtubules 2)
- PM20D2 (peptidase M20 domain containing 2)
- TRIB2 (tribbles pseudokinase 2)
- CDA (cytidine deaminase)
- NEO1 (neogenin 1)
- PTDSS1 (phosphatidylserine synthase 1)
- FSTL4 (follistatin like 4)
- CCDC85B (coiled-coil domain containing 85B)
- C19orf85 (chromosome 19 open reading frame 85)
- ICAM4 (intercellular adhesion molecule 4 (Landsteiner-Wiener blood group))
- RTN2 (reticulon 2)
- COX4I1 (cytochrome c oxidase subunit 4I1)
- MED19 (mediator complex subunit 19)
- MISO1 (mitochondrial inner membrane subdomain organizer 1)
- OARD1 (O-acyl-ADP-ribose deacylase 1)
- COQ3 (coenzyme Q3, methyltransferase)
- TSEN34 (tRNA splicing endonuclease subunit 34)
- POGLUT2 (protein O-glucosyltransferase 2)
- USE1 (unconventional SNARE in the ER 1)
- CALM2 (calmodulin 2)
- DCST2 (DC-STAMP domain containing 2)
- ZNF608 (zinc finger protein 608)
- STXBP3 (syntaxin binding protein 3)
- RAD23A (RAD23 nucleotide excision repair protein A)
- KCTD20 (potassium channel tetramerization domain containing 20)
- LARS2 (leucyl-tRNA synthetase 2, mitochondrial)
- APOBEC3C (apolipoprotein B mRNA editing enzyme catalytic subunit 3C)
- NCAPD3 (non-SMC condensin II complex subunit D3)
- NAA10 (N-alpha-acetyltransferase 10, NatA catalytic subunit)
- RNASEK (ribonuclease K)
- CNIH2 (cornichon family AMPA receptor auxiliary protein 2)
- RNF126 (ring finger protein 126)
- MANSC1 (MANSC domain containing 1)
- GINS2 (GINS complex subunit 2)
- FGD6 (FYVE, RhoGEF and PH domain containing 6)
- ZNF221 (zinc finger protein 221)
- MORC3 (MORC family CW-type zinc finger 3)
- LYPD5 (LY6/PLAUR domain containing 5)
- CDS2 (CDP-diacylglycerol synthase 2)
- USP46 (ubiquitin specific peptidase 46)
- NEXMIF (neurite extension and migration factor)
- RIPOR1 (RHO family interacting cell polarization regulator 1)
- BTBD3 (BTB domain containing 3)
- MYOF (myoferlin)
- BEST1 (bestrophin 1)
- KCNAB3 (potassium voltage-gated channel subfamily A regulatory beta subunit 3)
- ZNF626 (zinc finger protein 626)
- ZBTB26 (zinc finger and BTB domain containing 26)

Set: CCDC71
coiled-coil domain containing 71.  (NCBI Entrez Gene Database, 64925)
